Organism: Homo sapiens
Source: Enrichr library LINCS L1000 Chem Pert
Set type: genes differentially expressed after treatment with a drug or compound
Resource: https://clue.io/

Up-regulated or higher (50):
H2BC12L, NXN, TESC, FGFR3, HSD17B6, DNAJB1, KLHL21, DAPK1, SIK1, HSPA6, ITM2A, H2BC7, MN1, CRP, MAOB, H2BC12, CLDN10, STK39, H2BC9, PSAT1, NFATC3, KDM3A, CDKN1C, NMU, H1-2,
LAMP5, MTSS1, CA2, H2BC6, NEFH, CAV2, MSMB, NCALD, WFDC1, GPM6A, TPST2, ZIC1, AKR7A2, PEG3, H3C10, CDKN1A, DYRK3, H2BC5, C1orf116, HSPA1A, H2AC6, TMSB15A, CFH, CYB5R1, DDIT4

Down-regulated or lower (74):
ABLIM1, ALCAM, AREG, ARHGEF2, ARID5B, AZU1, BEX1, CALR, CCL2, CCN1, CCN2, CEACAM6, CFD, CHIC2, CXCL12, CXCL8, DDX10, DKK1, DUSP6, EDN1, EMP1, EREG, ETS2, FOSL1, GADD45A,
GAL, GATA3, GBP2, GTPBP8, HMGCS1, HOXA10, IER3, IL7R, JUN, KLF6, KRT15, KRT18, KRT81, LGR5, LTF, MAFB, MAFF, MMP9, MYC, NRN1, PDGFD, PHLDA1, PLAUR, POLE2, PTX3,
RBM7, RNASE2, S100P, SERPINA1, SFRP1, SLC2A3, SPP1, SPRED2, SPRY2, STC1, SUV39H1, TCF7L2, TFAP2B, TFF1, TFF3, TGIF1, TIMM9, TLR4, TNFRSF11B, TRBC1, TRIM2, UFM1, VCAN, WEE1

Gene set: LJP005 HS578T 3H-TG-101348-10
